SUPT7L
Homo sapiens, Enrichr library LINCS L1000 CRISPR KO Consensus Sigs

Set type: genes differentially expressed after knockdown, knockout, mutation or overexpression of the named gene
Resource: https://maayanlab.cloud/sigcom-lincs/#/Download

Up-regulated or higher (246):
ABCD3, ABHD10, ACSL4, ACTL6A, ADAM9, ADD3, AK4, AK5, AKAP7, ALB, ALOX5, ANPEP, ANXA3, APOBEC3G, APOC2, ARHGAP29, ARSJ, ASNSD1, ATF1, ATRAID, AZU1, BBOX1, BCL11A, BPI, CA12,
CAPZA2, CBX3, CCK, CCNA2, CD200, CD69, CDC42, CDC42EP3, CDH2, CDK14, CDKN3, CEACAM8, CENPA, CENPX, CEP55, CETN3, CGRRF1, CKAP2, CLC, CLEC5A, CLNS1A, CNIH4, CNN3, COA3, COMMD8,
COPS4, COXFA4, CPOX, CRIPT, CRYZ, CST7, CTNNAL1, CTSG, DCK, DCXR, DDAH1, DDT, DEFA4, DEFB1, DIRAS3, DKK1, DLGAP5, DNAJC15, DOK5, DPYD, EAPP, ECT2, EFEMP1, ELANE, ENC1,
ENOPH1, EPHA4, EPX, EREG, ERLIN1, FAM3C, FASTKD3, FBXO5, FLG, FXYD2, GABBR1, GAPDH, GBE1, GCA, GDF3, GGCT, GJA1, GLO1, GLOD4, GLUD1, GPN3, GSTM3, HAL, HMGB2, HMGN1,
HMGN4, HNMT, HPRT1, IARS2, IDH1, IFT57, IGFBP2, IKZF1, IPO13, ITGB3BP, KCNN1, KCTD12, KCTD3, KIF20A, KLK7, LCN2, LGALS3, LMNB1, LMO4, LOX, LRRC17, LSM1, LSM5, MAD2L1, MAMLD1,
MAT2B, MCFD2, MDFIC, MGAM, MICB, MKKS, MPO, MRPL35, MRPL48, MRPL49, MRPL58, MRPS10, MRPS16, MS4A3, MYBL1, MYL12A, NAV3, NDUFB5, NEIL3, NEK2, NELL1, NFE2, NFU1, NPY, NRGN,
NSL1, NT5E, NTS, NUDT2, NUP37, NUP54, NUSAP1, NVL, PAK1, PAK1IP1, PCLAF, PCTP, PDCD10, PDGFC, PF4, PHLDA1, PKM, PLAAT4, PLOD2, PLPPR1, PNMA2, POLB, POLE2, POLE3, PPBP,
PPIH, PPP1R3C, PPP3CB, PRDX3, PRG2, PRKCI, PRPF4, PRTN3, PSMA2, PSPH, PTX3, RACGAP1, RAD51AP1, RASL10A, RBX1, RCN2, RDH11, RETN, RGS4, RMI1, RNASE2, RNASE3, RPA3, RPL36, RPS26,
RPS5, RSL24D1, RWDD2B, SCML1, SCN3A, SDHAF3, SEC23A, SELENOF, SH3YL1, SLC17A7, SLC37A4, SLC3A1, SLIRP, SMS, SMYD2, SNRPG, SNX11, SPC25, SRGN, SRP9, STAR, STEAP1, SULT1C2, SUPV3L1, TEX30,
TIMM22, TIMM9, TMEM106B, TMEM123, TMEM126B, TMEM14B, TMEM38B, TMPO, TOM1L1, TOMM22, TRIB2, TSNAX, TWF1, UBE2V2, UGCG, VEGFA, VTCN1, WDR45B, ZBTB18, ZDHHC6, ZNHIT3

Down-regulated or lower (248):
POLR3E TENT5A CD163 APOD CTNND1 DCN CHGB LGALS3BP ABCA8 SYNGR3 MYH11 ZFAND5 DLK1 AKR1C2 TNFSF10 SLCO4A1 SERPINF1 NEBL MAN2A1 TCIM SPHK1 MFAP5 TPPP3 IST1 KRT17
MFAP4 HSPB8 MGLL COL9A3 C3 ID1 EPB41L3 SLC7A5 AKR1B1 KLF4 EGR2 TRIM36 BEX4 INHBA SLC12A2 RBMS1 SERPING1 SPARC MAGED1 NR4A2 LAMB3 CRYAB QKI RET KLF9
LAMC2 HSPA2 BTG2 PCDH9 SIK1 BTBD3 TBC1D8 AQP3 KRT7 RBPMS ACKR3 AKR1C1 WDR45 MXD4 MAGEA4 MYO1D ADH1B TPBG ST6GAL1 CRISPLD2 PLXNB2 INPP5A JAM3 TFAP2C CDKN1A
SIDT2 TIMP3 PUF60 SEMA4C MS4A4A CHRDL1 ADGRG2 MAGEA6 ZKSCAN1 YBX3 HSPA1A CDH5 MYO5C HMOX1 FN1 GRIA2 CCL19 WIPI1 FILIP1L SYNM LCK CARMIL1 CDC34 RRBP1 RABAC1
PXDC1 PLVAP SCGN GRK5 NEFH GALNT2 PSAP COL7A1 C1S IFI27 COL15A1 NPY1R C1R CD14 AKAP8L STK10 RCAN2 FBLN5 TRIP6 CLEC3B PRUNE2 SORBS1 DNAJC12 IGF2R ZNF91
CASP10 MYO1E AMPD3 ETS2 MAP7D1 NR4A1 FGFR1 FRZB GNAS STIP1 GABARAPL1 MAP7 MLPH CACNA2D2 C1QA ASPN MCOLN1 SV2C TAX1BP3 AOC3 FABP4 ACADVL GAREM1 RTN1 FMO2
CCN2 REEP1 SOWAHC PCSK1 FOSB OBSL1 MMP2 PPL AKR1B10 SASH1 CTSK ATP9A KLF5 NR4A3 TMEM176B MEOX1 NRCAM IL13RA2 QPRT IL1B ATF3 PDZD2 SPOCK2 C1QB OLFML2A
AHNAK2 RASIP1 CCL18 CYP26B1 VWF PINK1 TNFAIP3 USP11 RGS5 HECA CDIPT HLA-DQA1 AZGP1 BSG CADM1 TRPA1 HSPA6 LUM TNFRSF21 KLF6 KYNU ALDH1A1 RNF103 CPE CRK
PIP LPL S100P SSX1 MAGEA3 IRS2 GRN ACP5 RHOBTB3 CEACAM5 LAMA2 RUNX3 STAT6 DLC1 MXRA5 SULT1A1 SOD2 COL4A2 GPX3 PLXND1 PTK2 RABEP2 LYPD3 RPS4Y1 GREM1
INPP4B DNAJB2 PMP22 DKK3 NLGN4X PLOD3 MVP KRT14 ITIH5 HLA-DPA1 LTBR TICAM1 TSPAN13 TGFBI AQP1 TSPAN1 IL32 FXYD5 EFNA1 TAC1 FBLN2 A2M MAGEA12
